# EDNRB knockdown 96h HCC515

Organism: Homo sapiens
Source: Enrichr library L1000 Kinase and GPCR Perturbations
Set type: genes differentially expressed after knockdown, knockout, mutation or overexpression of the named gene
Resource: https://clue.io/

Up-regulated or higher (300):
ACOX2, ACTA2, ACTB, ACTL7A, ADAM5, ADGB, ADRA1A, AGBL3, AKAP9, AKIP1, AMELX, AMZ2, ANGEL1, ANKRD36BP2, AP4E1, APLP1, APOOL, APTX, ARHGAP35, ARL15, ASGR2, BICDL1, BIRC7, BLZF1, BPNT1,
BPY2, BRCA2, BRSK2, BTC, BTRC, CACNA1C, CACNA2D3, CACYBP, CALCR, CATR1, CCAR2, CCDC144A, CCDC85B, CD44, CDY1, CFAP68, CGA, COMMD8, CPLANE1, CPT2, CRLF2, CT62, CYSLTR1, DCAF17, DDR1-DT,
DDX23, DDX52, DENND2A, DISC1, DKFZP547G183, DNASE2B, DOCK9, DOP1A, DUSP21, DZIP3, EIF4E2, ENTREP2, ESS2, EYA3, FADS1, FAM13C, FAM224A, FBXO4, FCHO1, FGF22, FLJ11292, FOXP3, GALNT8, GAN, GAPDH,
GAS8-AS1, GCM2, GH2, GHRHR, GKN1, GLP1R, GLRA3, GLS2, GMNN, GNL3LP1, GP5, GP6, GPATCH2L, GPR161, GPR37L1, GPR50, GPR85, GPR88, GUCY2F, H2AC6, H6PD, HABP4, HESX1, HIVEP1, HOXB3,
HPX, HRH4, HTR4, ID2B, IFNA16, IFNA4, IFNA8, IFNB1, IL12B, IL12RB1, INSL5, ITCH, ITIH3, KAT8, KATNIP, KBTBD2, KCND1, KCNK13, KCNQ1DN, KDM4D, KEL, KIAA0753, KIF17, KIF24, KIR3DL1,
KISS1, KLF8, KLHL22, KNL1, KPNA6, KRT32, KRT35, KRTAP4-7, KRTAP9-9, LAS1L, LILRP2, LINC01711, LOC100130331, LOC100130354, LOC100131825, LOC100505960, LOC100508797, LOC400084, LOC441204, LOC57399, LPAR4, LRIT1, LTB4R, LUZP1, LUZP4,
MACF1, MAD1L1, MAGEB3, MAGEL2, MAP2K4, MASP1, MBP, MCF2L2, METTL2B, MGC2752, MGC4859, MIA2, MICALL1, MOSPD1, MPL, MROH9, MYC, MYO15A, NAG18, NDUFAF5, NFKBIE, NOX3, NR1H3, NR2E3, NSA2,
NTAN1, OCM2, OGA, OR10H2, OR2B6, OR2W1, OR7A17, PCDHA2, PCDHB17P, PCDHGA11, PCDHGB6, PDC, PDE6C, PDE6H, PDHA2, PFDN4, PIN4, PIWIL1, PKDREJ, PLBD1, PLEKHA6, PMCHL1, PODNL1, POFUT2, POLI,
POLQ, POLR3C, POTEKP, POU1F1, POU2F3, POU3F4, PPIL2, PPP1R37, PPP4R3B, PPY2P, PRDM8, PRDM9, PRKACG, PRKCQ, PRMT3, PTGS2, PTK2B, PTPN21, RAB9BP1, RAD21L1, RAD52, RAD54L2, RARS2, RCVRN, RECQL5,
REN, RFPL1, RNF40, RPL6, RPS16, RPS20, RPS8, RPSA, RRP9, SAFB, SCARF1, SCN11A, SH2D3C, SHFL, SIX2, SLC24A1, SLC25A1, SLC25A14, SMG7, SMG7-AS1, SMIM2, SNCB, SOX3, SPAG11A, SPAM1,
SPATA31F2P, SPO11, SPTLC2, SPTLC3, SREK1IP1, ST20, ST8SIA3, ST8SIA4, SUV39H2, TAS2R7, TBL3, TBX1, TBX4, TCF7L2, TFPT, THOC5, TIGD6, TLL1, TMOD2, TPRA1, TPT1P8, TRANK1, TRMT1, TRPM1, TSEN2,
TTLL5, TTR, UBE2O, USP25, USP32, USP49, VHL, VPS13B, WIZ, XRCC2, XRCC4, XYLB, YIPF6, ZFHX2, ZNF154, ZNF234, ZNF236, ZNF280B, ZNF355P, ZNF460, ZNF493, ZNF749, ZNF81, ZSCAN12, ZYX

Down-regulated or lower (300):
VSTM4, SMPD3, SNTB2, GMEB1, MAT1A, ULBP1, TCEA2, ATG7, LMF2, RPLP1, PNLIPRP1, IMPDH1, DOK3, CST5, PLN, CERK, PGP, TCTN3, GRIK5, LOC730227, GPR31, GPR27, ICMT, KSR1, CAMKK2,
ZNF654, IGF2R, AMACR, IDH1, TRAPPC3, ANXA2, IL13, DPF3, TARDBP, KHK, CBL, TOP1, LMTK2, PSD4, TNR, RPL23A, ATF6B, SCML2, GSTCD, SNX17, TSSK1B, SLC14A2, CBLN1, KPNA1, BAZ1A,
ABCG4, TMX4, RET, GPD2, LENEP, NOL9, ADGRE3, DES, LRPPRC, DLG5, CHAF1B, HOXC8, IL36G, GLRA2, TTC13, NUP153, MYCL, COLEC10, TCL6, CCDC102B, CCDC134, TNFSF18, EMC1, BUB1, TINF2,
MTCH1, BEND5, TCIM, PLXNA3, WDR4, SNX1, CCDC7, ZNF22, BTNL3, KCNJ9, KIAA0485, DNAJC16, VENTXP1, OSBPL10, PGAM2, CELSR1, TEDAR, FEV, LOC646934, DHFR, BICD2, RPL39, SNAPC3, CSNK2B, GOT2,
CNNM2, NPTX1, HDAC4, PGPEP1, N4BP1, CACNA1A, SH3BP1, CHPF2, ORC6, CMKLR2, GPATCH1, NUP155, LRP3, AGER, ARHGEF16, NME1, POU6F1, GNAS, SLC11A1, DCUN1D1, GLYR1, LPCAT1, TNFRSF4, ATP5MC3, KCNB2,
TBCD, PLEKHA4, SLC35B1, PAFAH1B2, RPIA, KIF16B, SHB, APOBEC3A, FOXC2, SNED1, AVL9, THAP11, ASF1B, WDR55, UBOX5, BABAM2, ASF1A, SNCA, ENDOU, WNT6, ABCF2, SLC12A3, ZNF638, SPIN2A, AQP6,
GPC4, CIAPIN1, DYNC1LI1, MYT1, MED13, VAPB, ARMH3, PEX7, XPO4, SLC67A1-AS, MYOG, ITGA5, S100A5, TM9SF1, SNRNP25, RPP25, PTENP1, NUP188, LHCGR, PISD, PDGFRB, TLR6, MCM6, NR1D2, SMPD1,
IL2RB, ADAP2, ESRRG, RSAD2, NGDN, AMELY, PSG9, KIR3DX1, CDH15, QTMAN, RIPOR1, FAAH, ATP11A, TNFRSF25, PLA2G2F, LEF1, SKIC3, OR1F2P, SLC35F6, TSPYL1, NDUFAF4, FNDC8, ATRN, LIMS1, URGCP,
SPDL1, NIPA2, PFDN1, TBX6, SLC34A1, VKORC1, CFLAR, GCLM, ABCB9, SLC25A5, TWIST1, P2RX6, LGALS13, ARL2, PRKCG, ATP6V0B, MED24, CAVIN2, OGG1, TYK2, PDLIM4, ALX3, PRSS53, TRPC7, SAMHD1,
SFRP5, TAP2, SEMA5A, CEP85, SLC12A7, AGK, MYL3, RERE, MTNR1A, GET3, HMOX2, SSX3, BSDC1, MCUB, TMEM127, OTUB2, CALB2, KAT5, BCL2L1, MCM9, RPL32, SEMA4A, SLC41A3, WNT8B, LMF1,
TIA1, NSD3, GSN-AS1, DSCAM, GMEB2, DDX28, RAF1, MAPK14, MILR1, RPP38, OR2H1, AMBN, BBLN, GJA9, POLDIP3, RHCG, PRF1, SPEN, LINC01565, TEX13A, CYBB, NAMPT, SLC15A3, SMYD5, NUP98,
TBX2, TAF2, PLCB2, ARHGAP6, ERICH1, MTSS1, DGCR11, MAPK8, ZDHHC18, CRKL, ALS2CL, NPY2R, SLC5A2, PTH1R, CD1D, NDUFB2, CLCN2, PSMD7, DHRS12, RABGAP1, NUP93, ASB6, SNX29, ALG12, PRKAA2
